Mir-100 Mir-125B Rip-Seq Ectopic GSE88757 2
Homo sapiens, Enrichr library RNAseq Automatic GEO Signatures Human

Study: GSE88757
Set type: genes differentially expressed between conditions of a GEO RNA-seq study

Up-regulated or higher (250):
ACE, ACP7, AIDA, AL021546.6, ANO7, ANP32E, ANPEP, ANTXR2, AP000350.10, APOBEC3C, AQP3, ARHGAP11A, ARL15, ASF1B, ATN1, ATP1A3, ATP6V0C, ATP8B3, AURKA, B3GNT6, BARX2, BCL3, BGN, BRI3BP, BUB1,
BZW2, CABLES2, CAMK2N1, CAT, CBLL1, CBX1, CCNA2, CCNB1, CCNI, CCNK, CD24, CD276, CD68, CD82, CD83, CDCA8, CDK1, CENPI, CENPS-CORT, CEP55, CH507-9B2.1, CLIC3, CLPTM1, CNN2, COL13A1,
COL1A1, COL5A1, CREB3L1, CS, CSPG4, CTD-2116N17.1, CYGB, CYP2S1, DAP, DDIAS, DEPDC1, DLGAP4, DLGAP5, DYNLL2, DYSF, EBI3, EEF1A2, EHD2, EIF3CL, EIF4EBP2, ELK3, ELOVL2, ENG, EPB41L1, EPHB2,
ERLIN1, FAM111B, FAM222B, FBLN1, FERMT1, FFAR2, FKBP5, FOXC2, FOXM1, FOXP4, FOXRED2, FUT8, FXYD5, GALNT6, GASK1B, GINS4, GLRX, GNA15, GNAO1, GOT2, HIVEP3, HMMR, HS6ST2, ICAM1, IDS,
IGF2, IGIP, ISOC1, ITGB4, KCND1, KRAS, LASP1, LIMK1, LIMS1, LINGO1, LPCAT3, LYN, MAMLD1, MAMSTR, MAP1A, MAPK1IP1L, MARCHF4, MCAM, MDGA1, MEST, MT1A, MTATP6P1, MTCO1P12, MTPN, MUC5B,
MYRF, NAGA, NDRG3, NDUFC2-KCTD14, NEMP2, NFIX, NPTXR, NR1D1, NUDT15, NUFIP1, OAS3, OLFML2A, OR7E14P, P4HA1, PACS1, PAICS, PAK4, PALS2, PAPSS2, PAQR8, PCDHGC3, PCNP, PEDS1-UBE2V1, PGRMC2, PLAU,
PLK1, PLS1, POLR1G, PPIAP22, PPP2R2A, PRIM1, PRIM2, PRKACA, PRMT2IP, PRR12, PSG2, PTDSS1, PTGES3, PTP4A1, PTPN23, RAB8B, RAVER1, RBBP9, RBM14, RBPMS2, RCSD1, RHNO1, RIN3, RNF182, RNF208,
RNF26, RP11-234B24.6, RP11-293I14.2, RP11-423H2.1, RP11-468E2.1, RP11-599B13.6, RP11-73M18.2, RP11-762I7.5, RP13-1032I1.10, RRM2, RUMY2, SACK1D, SAMHD1, SCAMP4, SCARA3, SCARB1, SELENON, SELENOT, SEMA4B, SEPTIN6, SERINC2, SERPINB9, SF3A1, SF3B4, SFRP1,
SH2B3, SHCBP1, SKA1, SKA3, SKAP2, SKI, SLC25A23, SLC29A3, SLC7A2, SLC9A1, SMAP2, SMCO4, SNAI2, SNX10, SNX16, SPATA2, STS, SUGCT, TAPBP, TCF7, TCF7L1, TECR, TFDP1, TGFB1, TGM2,
THBD, THSD1, TIMP2, TMEM184B, TMEM255A, TMX1, TNFRSF1B, TNFRSF9, TOX2, TRAPPC9, TSHZ3, TSLIG3B, TTYH2, TTYH3, TYMS, UCHL5, UCP2, VANGL1, VDR, WDTC1, WNT7B, WT1, ZNF185, ZNF385A, ZNF709

Down-regulated or lower (250):
INTS6L, CHTF18, CLASRP, PPP4R1L, MYL5, ANKZF1, RGL4, WASH2P, ULK3, TAGLN, RGL3, CAPS, CDK5RAP1, TCF25, RP11-1212A22.4, NEURL4, NPIPA1, MST1P2, ZNF767P, WDR27, GTF2IP20, AGAP9, DDB2, TIA1, WASH6P,
AL589743.1, ACAD11, SCARF1, SMG1P7, RNPC3, MAP4K1, CHKB, CCDC150, APBB3, MAMDC4, EFHC1, SPOCD1, MST1L, SPTBN5, POLG2, MAPK8IP3, MIB2, FAM227A, KCNAB3, OSGEP, WASH5P, OFD1, LAMB2, HERC2P2, EZH1,
NAPRT, SDHAP1, TAF1C, EME2, AFG3L1P, MYO15B, AP000769.1, OPLAH, SYTL1, LPIN3, ANKRD10, GOLGA8A, GOLGA8J, YJU2B, LCN12, AP1G2, HERC2P9, P2RY11, USP32P3, GOLGA2P5, SIRAL2, PJVK, SGSM2, PAN2, ANO9,
MZF1, ADAMTS10, GBA2, CENPT, CSAD, PHKA2, PI4KAP2, MAT2A, AHSA2P, RP4-734P14.4, CDK5RAP3, RP1-228P16.1, ENO3, ANKRD30BL, SRSF2, FAM157A, NSUN5P1, ARHGAP9, MST1, CCNL2, CCL5, KIF28P, WHRN, PGGHG, EPS8L2,
COL16A1, SLC23A3, SRSF5, ARGLU1, PAPLN, AP000347.4, NFKBID, ANKRD49, AC093838.4, NPR2, CORO6, LBHD1, CCNL1, COL7A1, ARHGAP4, ACCS, ADHFE1, MICAL1, NADSYN1, PRPF39, ATAD3C, CSPG4P10, RRN3P1, TTC21A, DDX11,
LMNTD2, CLK2, MPP3, MAN2C1, WDR59, RP4-800G7.2, RSRP1, TOP3B, PLCG1, SNX22, CHN2, FAR2P1, RP11-5A19.5, AGAP7P, RP11-55J15.2, IZUMO4, CDK10, WDR90, TTLL3, AP000347.2, CES4A, LY6G5B, TUBGCP6, SDHAP3, KBTBD11-OT1,
CH17-5A7.1, PAQR6, RIPOR3, TBC1D3L, EML6, LTB4R, NRBP2, PIDD1, LUC7L3, KIFC2, AGAP4, SFI1, TRIM73, ALS2CL, SKIC2, PILRB, NR2C1, KLHL17, GOLGA8B, JMJD7-PLA2G4B, ENGASE, WASH7P, L3MBTL1, PABPC1L, RGS11,
CTC-471F3.5, RP11-411B6.6, CCDC57, CCDC159, NISCH, MRNIP, PLA2G6, SLFNL1, SEC31B, KCNMB3, PNISR, CPT1B, ZNF83, RNF216, PNN, JAKMIP3, GCNA, ZNF276, HSF4, GTF2H2B, VAMP1, RP11-514P8.6, PI4KAP1, ME3, CLUHP3,
CCDC78, RGPD5, RABL2A, NEIL1, ZNF692, RNF207, CALCOCO1, ECHDC2, RHPN1, ENOSF1, CCDC40, ACADVL, AGAP6, RAD52, TNFRSF14, RBM39, SIRT7, LENG8, MSH5, CENATAC, RBM5, GOLGA6L4, ZMAT1, TEN1-CDK3, PAXBP1,
IL16, GIGYF1, MROH1, YJEFN3, MTMR9LP, IKBKB, PIP5KL1, FCSK, NOP2, SNRNP70, THBS3, WDR97, TRABD, WASH3P, D2HGDH, CYTH2, DTX3, RP11-419C5.2, RP11-566K11.2, NBEAL2, RP11-949J7.8, CATSPERH, CTSK, NBPF8, TBC1D3B
